Gene list: Genes Changed In Microglia Of AD Model Mice PMID26001565
Species: Homo sapiens
Database: Enrichr library HDSigDB Human 2021
Study: PMID:26001565
Set type: gene signatures collected for Huntington's disease research
Resource: https://www.hdinhd.org/

Genes (1610):
PGAM4, STAMBPL1, UBE2L6, GAS7, HEATR1, PLA2G12A, CXCL3, NCAPH, DHCR24, AGA, KIFC2, TCAP, SPIC, GALNT4, FUCA1, KLK8, MIF, ASCL2, SLC5A10, SPARC, PRKCH, CRIP2, PPP1R9B, DLGAP3, ST8SIA4,
GOLM1, XRCC3, H6PD, CXCL1, RNF135, METRN, TTC9, SFXN5, PHB2, CKLF, KCNMA1, MRC1, MEF2D, SERHL, ADAM15, OR5V1, DHX40, BTLA, EFNB1, ETV5, SLFN5, MRNIP, GALNT9, ARNT2, LMNB1,
NRSN1, RAB35, RIPK4, MFAP3, CD69, ATG7, STK10, RCSD1, PTGER3, USP18, SIPA1, SCD, FABP5, SERPINB6, CXCR4, RFTN1, USP21, TMEM51, FCHSD2, CLEC4C, GATM, PLEKHA1, KHDRBS2, OLFML3, RTN1,
CARD11, STAC2, SESN1, MXRA7, NSL1, CSPG5, CCM2, TUBGCP5, DHX58, TM6SF1, SIL1, GM2A, NT5C, CDKN1A, MYL2, CAST, ECHS1, KYNU, MYO5A, TXNDC16, CLN6, HABP4, DUSP28, RBPJ, BCL6,
RPLP1, AIF1, CD33, EID1, EPB41L2, SEMA4B, CASC3, IDH3G, SLC23A2, DTNBP1, PLXNA4, TBC1D5, TMEM160, SLC10A3, RTP4, KLF2, SEH1L, GPR84, DPP7, CSNK1D, NDRG4, SCARB1, SLC11A1, UBE2Q1, TYW2,
SERPINE2, SSX2IP, CD274, MVD, DUSP6, SH3BP2, TBC1D9, FUNDC2, TGFBRAP1, CHGB, SMYD2, USP12, STX3, NGEF, ELOVL7, PHLDB1, HSD17B4, GAL3ST2, TWF2, RELB, CDO1, DBP, DPP3, PPT1, MAFF,
ADAM9, FLCN, RAI14, DYNC1LI1, TNFSF8, TGS1, CHST7, BCL2L2, LAPTM4B, TBC1D13, GNG10, TBC1D16, BMP2K, ADA, TMEM184A, ATP13A2, MRPL3, ZFP1, FGR, TGIF1, GMPR2, FXYD6, RMND5B, PIK3CG, GALC,
BIN1, HPS3, ZNF706, BBS2, TNFSF9, ACOT9, CTTNBP2NL, EEF1A2, STMN2, PELI2, LEMD2, TUSC1, TNFAIP2, CD209, ZNF764, CASP8, EFEMP2, ATP1B3, HINT3, PLXNA2, GAPDH, MPG, FXYD5, SFXN3, CD99L2,
CSPG4, CACNA1A, MED12, PLOD1, GOLPH3, POLE3, PTPN2, GHR, RHOF, COLEC12, SLC16A3, CSNK2A3, CSF1R, XRCC5, HLA-DOB, PELO, ACSBG1, NPHP3, MGAT4A, SYT11, PLXND1, IL1A, CSK, CHST3, PLCL2,
RAB39A, PVR, MTCP1, CAMKK1, B4GALT2, CMC4, CORO2A, GLMN, ZFP90, EXTL3, EPB41L3, ABCA9, VKORC1, TXN, NISCH, PTGS2, EXTL2, SOCS3, SLAMF8, TRPC4, HACD2, NEXN, SLC1A2, ACADL, SIRT7,
TSPAN17, C5AR1, NR1D1, EFNA5, GNG2, DAPP1, TMEM50B, FGL2, LGI4, ADAMTSL2, SP140, KCTD6, PLPP2, TRPM2, CLDN11, TPPP, ARHGAP30, RASSF1, HCK, RPS6KA1, UQCRFS1P1, PIK3IP1, RAMP3, GARRE1, ARID3B,
ITPR2, ADORA1, PHLDA3, SSR4, OASL2P, ETNK2, DUOXA1, ABI2, ELOVL5, ETS1, NOCT, FZD7, SLC43A2, IFT122, CSTF3, SP100, RABGGTB, SLC2A1, KIF21B, LRBA, IL16, GCA, MMP11, LRRK1, TMEM38A,
FCGRT, CD164, VIPR1, DENND1C, PLEKHH2, PMVK, RELL1, AHCYL1, SLC15A3, CD79B, PSD4, CCDC93, LITAF, UPK1A, ETS2, RAB3IL1, SYNGR1, ST8SIA6, ANXA9, AREG, CLN8, MOCOS, SNTA1, TP53INP2, CD302,
LST1, RTL5, BEX1, ALOX5AP, ARID1A, TFPI, CKB, TGFB2, MLPH, SRGN, ST3GAL5, MPST, GPR65, SLC46A1, CTSV, EGR2, PDCD2L, SEMA3F, TREML2, TRIT1, TGM2, GNG12, RGL1, P3H3, SLC29A3,
LEFTY1, UPK1B, MDFIC, ZBTB43, TRPT1, APLP2, SOCS6, E2F3, CD63, PLPBP, CX3CR1, NDUFB2, IER3, FMNL3, IL1R1, SERPINF1, TNIP1, IGFBP6, SLC39A4, ABCB1, SLC25A3, GLMP, MS4A6E, ARMC7, GPHA2,
USP41P, SMIM26, CD74, TIGD4, VEGFA, ROPN1L, IFITM1, CCL24, CHST8, ZBTB6, AHCY, SLC13A3, GMIP, SMCR8, UNC13B, EIF2S2, MICOS10-NBL1, ARIH2, RAB32, RNF215, DNAJB5, HNMT, STK35, TGM1, SLC26A11,
TIPARP, NRP1, ANKS1A, IL12B, IFT57, SAV1, LRRFIP1, NDFIP1, CTNND2, PSEN2, SLC36A2, TYROBP, MPP1, ITGAX, GIMAP1, ANXA2, BORCS7, NHSL3, UQCRFS1, CAPN3, CAMK2D, CORO1C, ASB11, EAF2, SUSD6,
HEXA, SELPLG, ZNF710, MCOLN1, ADAMTS1, RPP38, SPRED2, CRYBA4, PRICKLE1, PPFIBP2, ANP32B, KLHDC8B, ENO3, CDKN2B, SLC25A45, ADCY4, CSNK2A1, CDH22, BTG2, PDE4B, MXI1, RUSF1, SLC25A13, PDE8A, GSTO1,
MAPK14, SH2B1, ADRB2, NAB1, APBB2, KHK, FARS2, SLC44A1, TXNRD1, PRAG1, ATP6V0D2, RBBP9, TSPO, SMPDL3A, AIG1, CD300LD, PLEKHB2, TLR4, GMFG, AGPAT4, CASP2, PLXNC1, CACNA1F, TMEM39A, ZNF276,
CLEC4A, ENPP1, SF3B1, NSG2, PDLIM4, APOC1, HMGB1, CCK, TMED3, LYL1, VPS13C, PTPN1, CCDC12, TSPAN18, KLF7, KCNJ4, TGIF2, SLC4A11, RAB15, RAB3D, FLT1, SPINT1, MCC, IGF1R, CEP43,
EGLN3, ABL1, QPCT, SF3B3, SCAMP2, ATP6V0A2, TIRAP, GALNT12, MTA3, DIPK2A, PSAT1, CCHCR1, SERTAD1, MOCS1, PTP4A2, BEX2, BST2, TMBIM1, ZNF628, ZBP1, TOP3B, B9D1, GNPTAB, GGTA1, MORC2,
THRA, HMGN3, CCDC86, RGS2, COX6B1, PTN, RAP2B, LYZL4, CHST10, CD9, CD34, SNTB2, STAB1, CTSB, KCNJ12, CDKN2C, IL4I1, ALAS1, CNOT8, SNPH, FXYD6P3, RUSC2, MNDA, ARHGDIB, THNSL2,
ENTPD4, PLSCR3, RCC2, WASF2, BBS9, COL27A1, NMB, ESPL1, COPZ2, WAS, PLEKHG5, PRKAG2, NCF4, PRPSAP2, REEP5, FCGR1BP, ARL6, PMAIP1, GBP4, BCL2, SYT1, ZNF780A, CRTAP, LTC4S, CISH,
GSPT1, ATP8A2, CCND1, TRPM1, IFNAR2, TPRKB, GCH1, SNN, CMTM8, TREM2, PDXK, GAA, CLEC7A, GALNT10, TMBIM4, MMAB, KCNH2, PHYH, CTNNA3, MMD, CH25H, EEF2, RGS10, ACOT1, CSTF2T,
CD300LF, SLC39A12, SLC24A3, SNAPC1, AARS1, TUBB2A, FOLR1, ZFYVE21, DAAM1, SLC25A44, JUN, PDE8B, ZMYM3, TLE2, KCNK12, ITGA9, HSPA2, PRR15, MTUS1, PIM3, OASL, ARL5C, CLEC2D, SSPN, GNB2,
NOTCH2, PMM1, TMEM59, PDGFC, ANXA5, GPM6A, RAB20, PDCD1, DAB2IP, OAS1, ADGRE1, B2M, RENBP, ZNF394, PLCD1, AVPI1, MR1, S100A1, ZNF503, PAF1, FDPS, UAP1, DTX4, PIGA, GUSB,
NUDT16L1, CIB1, GNAI2, RGS14, CAMK2N1, VPS18, MIF4GD, CDCA7, RFTN2, HBEGF, ETV1, LRFN4, CD81, ALDH5A1, DHRS4L2, TCTN3, ZNF365, FBXW4, BMF, CORO1A, SURF1, PKP2, MARCKS, SQOR, ALKBH2,
FGF1, GTF3C4, KLF10, KCTD2, TSPAN14, ZNRF1, MAP4K4, TBC1D4, HIPK2, CPLX1, CD68, BCL3, RRAD, SREBF1, ALDOA, YIPF7, RNF145, IMPDH1, TAGAP, USP30, HEMK2, CAMKV, SLC66A3, MAPKAPK2, PLAUR,
BOLA2, NEFL, ASB10, SFT2D2, DOCK4, TJP1, ZNF608, ZNF704, PLD3, SYT13, PLXNB3, BZW2, SYN2, FTL, FES, R3HDM2, UBC, DEXI, SQLE, CXCL14, PFKFB4, SLCO4A1, ZDHHC21, GGH, GLTP,
UNC5A, TMEM154, FBXO21, TRERF1, SALL1, VAV1, IMPACT, NCOA3, OSGIN1, FAHD2B, SLC2A14, TBC1D1, PLD4, ZNF496, PLD1, LDHA, SP140L, ETV4, SLC12A5, MBD2, ARVCF, MARCKSL1, KIF5C, SLC2A3, LEFTY2,
ATP13A1, TPM4, IL2RG, TMEM97, P2RX4, HFE, ZFP36L2, DUSP7, IL21R, MAPKAPK3, P2RX1, TRIM25, ATP6V1A, TMEM86A, FEM1A, F3, SLC39A14, COX5B, PXDN, SLC12A7, GRHL1, SIGLEC14, SELENOP, GLUL, LGALS3BP,
CPEB1, SPATA2, PFKL, CD52, TRIM26, SLAMF1, NTSR2, QPCTL, CYP4V2, NHLRC1, KCNMB4, COQ10B, SMO, POFUT2, RGL2, DYNLT3, SULT1A3, FEZ2, LFNG, CD70, TUBA1B, CHAF1B, BCAR3, TPI1, DUSP3,
KDELR2, TSPAN5, ADARB1, MGAT5, ACTB, IFIH1, ST6GAL1, OLFM1, SARDH, NPC2, AXL, GRAPL, CNKSR2, PERP, IL1B, RUBCN, MSMO1, SLC19A2, CYCS, JAG2, SLC1A3, ZYX, ATP6V0E2, GIMAP6, DDIT4,
ATP1A1, NRM, SH2B3, RTN4RL1, MAPK8IP3, SLC2A6, AP3B2, NUP88, ROM1, ANGPTL4, HSD17B7, RND1, UNC93B1, IQGAP3, MTERF1, SS18L2, ERO1A, CTSF, PBX2, LRIG3, ARHGAP45, LRP6, PYHIN1, AMPH, DHX33,
NDUFA1, KIF1A, TLNRD1, DIRAS2, TPBG, SDC3, MMAA, CTSZ, VPS37B, CDKN2A, IL18BP, IFT22, CRYBB1, GNA15, MALT1, CTSL, PAK1, NPM1, ST6GALNAC4, TMEM18, WDFY2, GADD45G, SPPL3, GALK1, C1RL,
VAT1, PTBP1, LIPH, ZNF551, TMEM106A, TLN1, HECTD2, TMEM37, MFGE8, CD1D, GAL3ST4, ZNF592, CCDC28B, HDAC10, SH3PXD2B, TAMALIN, TCIM, GCAT, STARD4, DOCK6, TOB2, NFKB2, POFUT1, FABP5P3, SEZ6L2,
SLC25A25, BAALC, ZDHHC6, RNASE4, PRDX4, ASL, TBL1XR1, ARHGEF10L, SCAMP5, TMC7, RAMP1, PTGS1, MMD2, IL1RN, MAP3K3, TRAF5, EBPL, PNRC2, NUMB, PSMB8, QPRT, PDK3, ELOVL1, DUSP22, MGAT1,
TBCA, CAPZA2, ID3, MFNG, RORA, MTMR11, DOK3, SVOP, AFAP1L1, PHF23, ALDOC, TSSC4, NFATC2, ALKBH4, MS4A6A, GARNL3, SOAT1, PITPNM1, SDK1, P2RX7, P2RY12, PIK3R5, SLC16A9, KNG1, GDF9,
AP2M1, DHX32, GABARAPL3, TMEM120B, TRPS1, TREX1, PCBD1, ROGDI, DAP, CPEB2, CALM2, IDH2, MRGPRE, TTC7A, YRDC, KLRB1, NR2C2, RHBDF2, NENF, CD163, RGS19, BOLA2B, TPD52, AEBP2, SYNJ2,
ATP1A3, GYG1, ACTR3B, USPL1, ASB2, LOX, TXNIP, HAT1, PTPRJ, RNF43, FNDC4, SERINC3, HGSNAT, ELMO1, FKBP2, MMP2, USP4, TMEM63A, CRKL, GNPDA1, NAP1L1, TEX2, IFI44, IVNS1ABP, ETFB,
UBAP2, DYNC1I2, EPN1, TTYH2, PDK1, OS9, SIGLEC5, NSMCE2, PRR14, CEP68, SERPINE1, DAGLB, TSC22D1, WIF1, GNAS, SCG2, PIK3R1, HLF, RNASE6, IFIT3, CCL15, MACROD1, CD28, TALDO1, CST7,
CALM3, BTBD1, CD82, BCAN, DPYS, FEM1B, P2RY13, INSIG1, CLIC1, TNFAIP8, GCLC, ELL2, APOBEC1, ZNF566, PHGDH, FKBP1B, MAN1A1, SERHL2, LAMC1, GPD2, PSMC3, OLA1, SOD2, LSM4, ACVR2B,
DHCR7, SLC15A4, ARRDC4, BNIP3, TMEM141, GNG3, RASSF3, RHOC, PRNP, TCEAL3, NIPSNAP1, HCST, CCDC88B, IFI30, NAV1, PPM1J, JAK1, DUSP15, FRAT1, RNASE12, NOD2, AZIN1, PLPP1, FGD3, LDB1,
MAPK7, GCNT2, RADX, IKZF1, PPP1R3C, MYO18A, EIF4B, PTRH1, CRELD1, SSBP3, MT2A, KCNJ18, RANBP10, CD36, IGF1, ARRB1, IFITM2, HSCB, PCDHB15, NRIP1, MANSC1, BAIAP2L2, KDF1, HDAC9, SLC25A4,
KHDRBS3, IQSEC2, MX2, BIK, RRP1B, GRK2, RAB43, TBKBP1, SULT1A1, FEM1C, GMEB1, TRAFD1, RNPEPL1, PPP3CC, SLC31A1, NEIL2, UBTD1, ANXA4, GIMAP7, PRKG1, IGFBP5, ATP10A, PTGER4, ANXA7, IL3RA,
SULT1A4, H1-3, PLA2G6, TBC1D14, PADI3, TRAPPC6A, PPFIBP1, AP2A2, CYP51A1, VRK2, PROCR, HOMER1, BTD, CXCL10, OPHN1, POC1B-GALNT4, MRTO4, GSTT1, SULT4A1, NDOR1, AOPEP, BCL10, MYDGF, ACP2, BSG,
S100A10, TP53I11, CLIC4, RAB7B, FLYWCH2, UBB, ZNF213, GP9, TGFBI, TAX1BP3, B4GALT1, NUAK1, COX6A2, FEN1, SRXN1, HIP1, HPSE, ADM, VAV2, PNRC1, ZNF398, PLEK, PDE2A, BCL9, GCNT1,
GDF15, PKIG, SLC2A5, CYBB, ACTR1B, LGALS4, APOE, IL23A, LGI2, RASSF5, ZNF436, NAB2, SLA, MAPK10, IL33R, CYB5A, SEC16B, LY9, P2RY6, ITGAM, FAHD2A, NFAM1, RAP2A, GSN, TRIM8,
MEOX1, GRAP, RAB6B, CYB5R1, PCP4, ACY1, TRIB3, SDC4, MAMDC2, ZNF212, MAPK12, MAGED1, LGMN, SLC7A7, FER, HIGD1A, ADORA3, LGALS3, TUBB2B, DACT1, PEX12, LRRC3, NCKAP1L, RSAD2, BACH1,
IL17RA, F2R, ITPR3, PRDX6, MAF, PPP4R1, AP1B1, APOC2, TNFRSF1B, HES1, MITF, INPP5A, MBP, NIP7, NEK5, FGD2, TMSB4X, CREB3L2, IGFBP4, FCSK, ZNF235, TXNDC11, ABCB4, B9D2, SLC14A2,
HK1, B4GALT4, FYN, CST3, CSAD, AMPD2, MT1X, CYREN, RNF4, GNA14, CTSE, ADCY1, GPR4, CLEC10A, ISG20, ACSS2, ENTPD5, CXCL2, OSBPL3, PRKAB1, FCGR1A, ARHGAP27, ADGRG1, GTF2I, ENSA,
PPARD, ARL2BP, PPP1CA, ENO1, IQSEC3, ZFAS1, NAGK, HEATR5A, KLF6, NCOA4, WASHC5, OSBPL8, SULT1A2, TCEAL5, STARD8, TBC1D2B, CHST11, AKAP1, GPR162, PTPRU, CD14, ZDHHC14, MTSS1, PLCG1, MGST3,
PGM1, QRSL1, KLHL18, PICK1, GBP7, RGS16, C1QC, FRAT2, DIDO1, ST14, OMA1, NR4A3, DHRS4, RNF150, AKNA, PISD, ZMIZ1, GABARAPL1, ACOT11, IFIT2, TMEM178A, IL6R, IGBP1C, MINAR1, RSPO1,
UACA, SPACDR, CRIM1, EPHA2, MX1, SLC35D3, RHOBTB2, PRRG4, CITED4, STMN3, CMTM6, FRMD4B, SGCB, IFITM3, SPP1, TMEM119, COQ7, GPNMB, ADGRE4P, CMTM7, DOK4, RASSF2, TMEM135, BAX, VCL,
F13A1, EPS8, TBC1D10A, LMNA, SLC7A8, HPS4, ARHGAP22, LRRC20, DNAJC7, IL27RA, TIGAR, SLC1A5, APOC4, PGGHG, GBA2, ANXA2P2, ITGA5, MKNK2, LHX2, CREM, RAPGEF5, SH3BGRL, STAT2, PEBP1, TRIM47,
SLC40A1, ACBD6, CTDSP1, SEC63, TLE3, TMEM9, CSF1, MYO1D, NRBF2, ALDH1L2, KBTBD2, TLR2, DST, MRPL30, PPP2R2C, DGKZ, IGBP1, SLC16A6, HIF1A, MELTF, UBE2I, ATP6V1C1, ATF7, MYH9, LRPAP1,
CCL23, EPN2, CHST2, IAH1, TUBA1A, CACNB4, GFAP, LCP1, PRKCA, ENG, SCN2B, THRSP, IL7R, RNF167, ABCC3, AKT3, NR2F6, BCCIP, SDF4, ABI3, RTRAF, ZNF395, F11R, ZNF691, DCTN5,
PGAM1, HEXB, RHOB, TMEM123, GNPTG, NOS1AP, TMEM100, ABCA7, CFAP161, DNM1, OLFML2B, PRPF8, MCOLN2, ABTB1, AKR7L, PHF24, CENPO, MTHFS, SAMD4B, NME4, LIMD2, DNASE1L1, KCNIP3, PLEKHO1, MPP4,
SH3BP1, RP9, SCLY, BCKDHA, NBL1, AEBP1, CFB, SOX7, ACTN1, PTEN, SORD, EEF2K, LRRC8A, CLINT1, TRIM11, AKR7A2, NUCB2, ANGPTL7, TMEM42, CSTB, GYS1, EBI3, PSMB6, DNAJC12, BID,
CDH23, CLEC1A, RGS1, AKR7A3, ATP1B1, REPS2, CDKN1C, LRRC8D, ANKH, LRP1, HTATIP2, CYBC1, PDZK1IP1, H1-2, IER2, POGK, CYSLTR1, FGF13, RAB11FIP4, DOCK3, LDLR, ZNF652, PDLIM5, KCNK6, LY6G6E,
SLC41A2, ABCA5, PPM1L, COL9A2, SEC14L2, GLA, FBLIM1, CHSY1, TPM3, TCEAL9, KLHL6, MAP4K2, PTPN5, BCL2A1, RNF128, TMEM44, DGKE, SIGLEC6, SPHK2, PIP4K2A, NLRP3, STX6, ZFAND2A, DDHD1, CTNNAL1,
LRCH4, SLC4A3, CAMTA2, ARID3A, IFNGR1, SNX6, GLCCI1, TEF, PPME1, IRAK3, PRIM2, ARPP21, IRF4, NRP2, LSM10, TCP1, LATS2, ITGAV, DENND2A, PANK4, NFIC, VAPA, DKK2, ALCAM, NAGLU,
PGK1, HAAO, EPHX1, TACC2, USP2, SLC7A1, HES5, DYRK4, CCR5, CHPT1, GSTM3, PHLDA1, SAMHD1, SLC35E4, ACOT2, MIB2, PANX1, NUP54, ZNF251, KCNJ2, EGLN2, TIPE1, TK2, PKD1L2, WNK1,
ITGA6, SRA1, ARHGAP4, RAB9A, C1QB, TMEM184B, POLR2D, FABP3, FZD4, SOX4, ARMC3, MGMT, GPD1, CITED2, TPST2, CD84, RNF113A, TRIP6, CAPG, PRDM1, ADGRG5, MGLL, ATF5, E2F6, DHRS4L1,
HERC2, ADSS1, GLB1, TRPM6, CRTC1, ABHD14B, DOT1L, IRAG2, SYN1, PLCD4
